CPC006 MDST8 6H-tg101348-11.1
Homo sapiens, Enrichr library LINCS L1000 Chem Pert

Set type: genes differentially expressed after treatment with a drug or compound
Resource: https://clue.io/

Up-regulated or higher (96):
- ANKRD26 (ankyrin repeat domain 26)
- HLA-DRA (major histocompatibility complex, class II, DR alpha)
- ZSWIM8 (zinc finger SWIM-type containing 8)
- RASGRP2 (RAS guanyl releasing protein 2)
- P4HA2 (prolyl 4-hydroxylase subunit alpha 2)
- ZNF91 (zinc finger protein 91)
- IGHM (immunoglobulin heavy constant mu)
- CCL25 (C-C motif chemokine ligand 25)
- APMAP (adipocyte plasma membrane associated protein)
- FBXO24 (F-box protein 24)
- PDHX (pyruvate dehydrogenase complex component X)
- BLNK (B cell linker)
- DKFZP434A062 (uncharacterized LOC26102)
- GZMK (granzyme K)
- COPS7A (COP9 signalosome subunit 7A)
- PSMG1 (proteasome assembly chaperone 1)
- NRXN2 (neurexin 2)
- SZRD1 (SUZ RNA binding domain containing 1)
- C5 (complement C5)
- CORO1A (coronin 1A)
- EI24 (EI24 autophagy associated transmembrane protein)
- ARHGAP35 (Rho GTPase activating protein 35)
- EPOR (erythropoietin receptor)
- DYNLL1 (dynein light chain LC8-type 1)
- ABI2 (abl interactor 2)
- ZXDB (zinc finger X-linked duplicated B)
- RASA1 (RAS p21 protein activator 1)
- ODR4 (odr-4 GPCR localization factor homolog)
- DCN (decorin)
- COL18A1 (collagen type XVIII alpha 1 chain)
- ZNF862 (zinc finger protein 862)
- CDC45 (cell division cycle 45)
- KPLCE (KPRP N-terminal and LCE C-terminal like protein)
- AFF1 (ALF transcription elongation factor 1)
- GRWD1 (glutamate rich WD repeat containing 1)
- ABHD5 (abhydrolase domain containing 5, lysophosphatidic acid acyltransferase)
- ATP2B2 (ATPase plasma membrane Ca2+ transporting 2)
- CPNE3 (copine 3)
- CMPK1 (cytidine/uridine monophosphate kinase 1)
- GNAI3 (G protein subunit alpha i3)
- GTF2H3 (general transcription factor IIH subunit 3)
- APBA1 (amyloid beta precursor protein binding family A member 1)
- APBB2 (amyloid beta precursor protein binding family B member 2)
- GAR1 (GAR1 ribonucleoprotein)
- CELSR3 (cadherin EGF LAG seven-pass G-type receptor 3)
- LHCGR (luteinizing hormone/choriogonadotropin receptor)
- JMJD7 (jumonji domain containing 7)
- CCKAR (cholecystokinin A receptor)
- LILRB3 (leukocyte immunoglobulin like receptor B3)
- BBX (BBX high mobility group box domain containing)
- SYNRG (synergin gamma)
- BTF3P11 (basic transcription factor 3 pseudogene 11)
- ARHGAP33 (Rho GTPase activating protein 33)
- MEIS3P1 (Meis homeobox 3 pseudogene 1)
- SHTN1 (shootin 1)
- ARL4C (ARF like GTPase 4C)
- CDC14B (cell division cycle 14B)
- ZWILCH (zwilch kinetochore protein)
- ZNF821 (zinc finger protein 821)
- UTP25 (UTP25 small subunit processome component)
- GNG5 (G protein subunit gamma 5)
- EIF2D (eukaryotic translation initiation factor 2D)
- GRN (granulin precursor)
- BLOC1S1 (biogenesis of lysosomal organelles complex 1 subunit 1)
- DYRK2 (dual specificity tyrosine phosphorylation regulated kinase 2)
- CHMP4A (charged multivesicular body protein 4A)
- LEPR (leptin receptor)
- C1orf116 (chromosome 1 open reading frame 116)
- AKAP8L (A-kinase anchoring protein 8 like)
- SQOR (sulfide quinone oxidoreductase)
- NCR3 (natural cytotoxicity triggering receptor 3)
- AURKA (aurora kinase A)
- PRKCQ (protein kinase C theta)
- INKA2 (inka box actin regulator 2)
- MEAK7 (MTOR associated protein MEAK7)
- CTRB2 (chymotrypsinogen B2)
- CCND2 (cyclin D2)
- ENPP1 (ectonucleotide pyrophosphatase/phosphodiesterase 1)
- LAIR1 (leukocyte associated immunoglobulin like receptor 1)
- ABHD2 (abhydrolase domain containing 2, acylglycerol lipase)
- RETREG2 (reticulophagy regulator family member 2)
- NBR1 (NBR1 autophagy cargo receptor)
- CTAGE1 (cutaneous T cell lymphoma-associated antigen 1)
- ADH5 (alcohol dehydrogenase 5 (class III), chi polypeptide)
- ZXDC (ZXD family zinc finger C)
- DHRS12 (dehydrogenase/reductase 12)
- H2AZ1 (H2A.Z variant histone 1)
- CREB1 (cAMP responsive element binding protein 1)
- NFIB (nuclear factor I B)
- NTRK2 (neurotrophic receptor tyrosine kinase 2)
- ATP6V0A2 (ATPase H+ transporting V0 subunit a2)
- EN1 (engrailed homeobox 1)
- ZNF83 (zinc finger protein 83)
- RRP1B (ribosomal RNA processing 1B)
- ITGB4 (integrin subunit beta 4)
- TMEM97 (transmembrane protein 97)

Down-regulated or lower (76):
- CAPN10 (calpain 10)
- KCNQ3 (potassium voltage-gated channel subfamily Q member 3)
- CLDN7 (claudin 7)
- H2BC8 (H2B clustered histone 8)
- CNDP2 (carnosine dipeptidase 2)
- MAN2B1 (mannosidase alpha class 2B member 1)
- COL19A1 (collagen type XIX alpha 1 chain)
- DDX4 (DEAD-box helicase 4)
- FAM184A (family with sequence similarity 184 member A)
- DRAM1 (DNA damage regulated autophagy modulator 1)
- NALF2 (NALCN channel auxiliary factor 2)
- SLF2 (SMC5/6 complex localization factor 2)
- ARHGEF17 (Rho guanine nucleotide exchange factor 17)
- ATP6V0E1 (ATPase H+ transporting V0 subunit e1)
- ANXA11 (annexin A11)
- HNRNPH3 (heterogeneous nuclear ribonucleoprotein H3)
- CELF2 (CUGBP Elav-like family member 2)
- KRTAP9-9 (keratin associated protein 9-9)
- NPRL3 (NPR3 like, GATOR1 complex subunit)
- FKBP4 (FKBP prolyl isomerase 4)
- HOMER2 (homer scaffold protein 2)
- XBP1 (X-box binding protein 1)
- EIF3M (eukaryotic translation initiation factor 3 subunit M)
- HBB (hemoglobin subunit beta)
- JMJD6 (jumonji domain containing 6, arginine demethylase and lysine hydroxylase)
- SH3BP5 (SH3 domain binding protein 5)
- L1CAM (L1 cell adhesion molecule)
- CDK5RAP3 (CDK5 regulatory subunit associated protein 3)
- STX4 (syntaxin 4)
- GART (phosphoribosylglycinamide formyltransferase, phosphoribosylglycinamide synthetase, phosphoribosylaminoimidazole synthetase)
- CD6 (CD6 molecule)
- KNG1 (kininogen 1)
- CCL5 (C-C motif chemokine ligand 5)
- MST1R (macrophage stimulating 1 receptor)
- ATRAID (all-trans retinoic acid induced differentiation factor)
- DDR2 (discoidin domain receptor tyrosine kinase 2)
- MBOAT7 (membrane bound acylglycerophosphatidylinositol O-acyltransferase MBOAT7)
- LINC00574 (long independently transcribed non-coding RNA 574)
- ACTR5 (actin related protein 5)
- TCERG1 (transcription elongation regulator 1)
- BCLAF1 (BCL2 associated transcription factor 1)
- ARIH1 (ariadne RBR E3 ubiquitin protein ligase 1)
- AIMP2 (aminoacyl tRNA synthetase complex interacting multifunctional protein 2)
- AAGAB (alpha and gamma adaptin binding protein)
- RUVBL1 (RuvB like AAA ATPase 1)
- PPP1R12B (protein phosphatase 1 regulatory subunit 12B)
- EIF5A (eukaryotic translation initiation factor 5A)
- CUL9 (cullin 9)
- ATRX (ATRX chromatin remodeler)
- TNFRSF21 (TNF receptor superfamily member 21)
- AASS (aminoadipate-semialdehyde synthase)
- GAPDH (glyceraldehyde-3-phosphate dehydrogenase)
- NRAS (NRAS proto-oncogene, GTPase)
- PRPF18 (pre-mRNA processing factor 18)
- BAHCC1 (BAH domain and coiled-coil containing 1)
- ATF1 (activating transcription factor 1)
- DUSP4 (dual specificity phosphatase 4)
- KIF2C (kinesin family member 2C)
- CLEC7A (C-type lectin domain containing 7A)
- ARHGEF12 (Rho guanine nucleotide exchange factor 12)
- IGHM (immunoglobulin heavy constant mu)
- SNHG32 (small nucleolar RNA host gene 32)
- IGF2R (insulin like growth factor 2 receptor)
- ARHGAP33 (Rho GTPase activating protein 33)
- GABRR2 (gamma-aminobutyric acid type A receptor subunit rho2)
- ACTR2 (actin related protein 2)
- CUL3 (cullin 3)
- ENOPH1 (enolase-phosphatase 1)
- RBKS (ribokinase)
- DBI (diazepam binding inhibitor, acyl-CoA binding protein)
- DKK3 (dickkopf Wnt signaling pathway inhibitor 3)
- RFX5 (regulatory factor X5)
- PDE4DIP (phosphodiesterase 4D interacting protein)
- CHD8 (chromodomain helicase DNA binding protein 8)
- POP4 (POP4 ribonuclease P/MRP subunit)
- CTSE (cathepsin E)
